Gene list: sirolimus-6958
Species: Homo sapiens
Database: Harmonizome dataset CMAP Signatures of Differentially Expressed Genes for Small Molecules
Set type: small molecule perturbation
Association: gene-small molecule associations by differential expression of gene following small molecule perturbation
Measurement: gene expression by microarray

Increased expression (98):
- ADAM19 (ADAM metallopeptidase domain 19)
- CNTFR (ciliary neurotrophic factor receptor)
- NEAT1 (nuclear paraspeckle assembly transcript 1)
- SEMA3F (semaphorin 3F)
- HBP1 (HMG-box transcription factor 1)
- BEX4 (brain expressed X-linked 4)
- KLF7 (KLF transcription factor 7)
- PATZ1 (POZ/BTB and AT hook containing zinc finger 1)
- CSTA (cystatin A)
- PRRG4 (proline rich and Gla domain 4)
- MED25 (mediator complex subunit 25)
- NDOR1 (NADPH dependent diflavin oxidoreductase 1)
- EMID1 (EMI domain containing 1)
- GAB2 (GRB2 associated binding protein 2)
- CCNG2 (cyclin G2)
- PVT1 (Pvt1 oncogene)
- ADCY9 (adenylate cyclase 9)
- IFT27 (intraflagellar transport 27)
- PAIP2B (poly(A) binding protein interacting protein 2B)
- WSB1 (WD repeat and SOCS box containing 1)
- SIK1 (salt inducible kinase 1)
- MB (myoglobin)
- PLEKHB1 (pleckstrin homology domain containing B1)
- PARD6B (par-6 family cell polarity regulator beta)
- SECTM1 (secreted and transmembrane 1)
- RNF19B (ring finger protein 19B)
- CASP9 (caspase 9)
- RHOBTB1 (Rho related BTB domain containing 1)
- CLCN7 (Cl-/H+ antiporter 7)
- PAPOLA (poly(A) polymerase alpha)
- HEG1 (heart development protein with EGF like domains 1)
- GUSBP3 (GUSB pseudogene 3)
- DNAJB4 (DnaJ heat shock protein family (Hsp40) member B4)
- KLHL24 (kelch like family member 24)
- CLDN15 (claudin 15)
- CADM3 (cell adhesion molecule 3)
- NXT2 (nuclear transport factor 2 like export factor 2)
- EXOC7 (exocyst complex component 7)
- IFT140 (intraflagellar transport 140)
- SLC7A8 (solute carrier family 7 member 8)
- SLC8B1 (solute carrier family 8 member B1)
- PDE4DIP (phosphodiesterase 4D interacting protein)
- AMH (anti-Mullerian hormone)
- PLD2 (phospholipase D2)
- C2orf68 (chromosome 2 open reading frame 68)
- CEACAM6 (CEA cell adhesion molecule 6)
- FAM86C1P (family with sequence similarity 86 member C1, pseudogene)
- MYOF (myoferlin)
- LRRC23 (leucine rich repeat containing 23)
- NFRKB (nuclear factor related to kappaB binding protein)
- GNA13 (G protein subunit alpha 13)
- OSBPL10 (oxysterol binding protein like 10)
- KMT2A (lysine methyltransferase 2A)
- ATP9A (ATPase phospholipid transporting 9A)
- ATP9B (ATPase phospholipid transporting 9B)
- EDNRA (endothelin receptor type A)
- MAFF (MAF bZIP transcription factor F)
- ZNF45 (zinc finger protein 45)
- CDKN2C (cyclin dependent kinase inhibitor 2C)
- GSAP (gamma-secretase activating protein)
- INHBA (inhibin subunit beta A)
- SKA1 (spindle and kinetochore associated complex subunit 1)
- MAGI1 (membrane associated guanylate kinase, WW and PDZ domain containing 1)
- GNAQ (G protein subunit alpha q)
- KCNK15 (potassium two pore domain channel subfamily K member 15)
- CBX7 (chromobox 7)
- RNMT (RNA guanine-7 methyltransferase)
- GPC3 (glypican 3)
- FAM114A2 (family with sequence similarity 114 member A2)
- YLPM1 (YLP motif containing 1)
- SLC25A37 (solute carrier family 25 member 37)
- B9D1 (B9 domain containing 1)
- ARHGDIA (Rho GDP dissociation inhibitor alpha)
- NUMA1 (nuclear mitotic apparatus protein 1)
- TGFB1I1 (transforming growth factor beta 1 induced transcript 1)
- GJB3 (gap junction protein beta 3)
- CAVIN1 (caveolae associated protein 1)
- ZFPL1 (zinc finger protein like 1)
- TRAPPC13 (trafficking protein particle complex subunit 13)
- PECR (peroxisomal trans-2-enoyl-CoA reductase)
- SYDE1 (synapse defective Rho GTPase activating protein 1)
- AZI2 (5-azacytidine induced 2)
- SPSB3 (splA/ryanodine receptor domain and SOCS box containing 3)
- TXNIP (thioredoxin interacting protein)
- CCDC87 (coiled-coil domain containing 87)
- MINDY1 (MINDY lysine 48 deubiquitinase 1)
- THRAP3 (thyroid hormone receptor associated protein 3)
- ZFTRAF1 (zinc finger TRAF-type and ring finger containing 1)
- EML2 (EMAP like 2)
- COQ8A (coenzyme Q8A)
- NFYA (nuclear transcription factor Y subunit alpha)
- ABCA7 (ATP binding cassette subfamily A member 7)
- INPP5K (inositol polyphosphate-5-phosphatase K)
- CNKSR1 (connector enhancer of kinase suppressor of Ras 1)
- SLC16A3 (solute carrier family 16 member 3)
- MAPK8IP3 (mitogen-activated protein kinase 8 interacting protein 3)
- EEF1D (eukaryotic translation elongation factor 1 delta)
- CC2D1A (coiled-coil and C2 domain containing 1A)

Decreased expression (99):
- ASB6 (ankyrin repeat and SOCS box containing 6)
- RHBDF2 (rhomboid 5 homolog 2)
- TOE1 (target of EGR1, exonuclease)
- PDE12 (phosphodiesterase 12)
- DYNC2H1 (dynein cytoplasmic 2 heavy chain 1)
- ASH1L (ASH1 like histone lysine methyltransferase)
- EFHD2 (EF-hand domain family member D2)
- NOP2 (NOP2 nucleolar protein)
- ADCY6 (adenylate cyclase 6)
- RCOR3 (REST corepressor 3)
- H2BC15 (H2B clustered histone 15)
- TMEM212 (transmembrane protein 212)
- DAGLA (diacylglycerol lipase alpha)
- GCC1 (GRIP and coiled-coil domain containing 1)
- ZNF767P (zinc finger family member 767, pseudogene)
- TASL (TLR adaptor interacting with endolysosomal SLC15A4)
- CRY2 (cryptochrome circadian regulator 2)
- FASTKD5 (FASTK mitochondrial RNA regulator 5)
- BRMS1 (BRMS1 transcriptional repressor and anoikis regulator)
- MTRF1 (mitochondrial translation release factor 1)
- DDX31 (DEAD-box helicase 31)
- MTERF1 (mitochondrial transcription termination factor 1)
- ALKBH4 (alkB homolog 4, lysine demethylase)
- OLFML3 (olfactomedin like 3)
- POLL (DNA polymerase lambda)
- TCTN2 (tectonic family member 2)
- TRPV1 (transient receptor potential cation channel subfamily V member 1)
- SLC25A28 (solute carrier family 25 member 28)
- ZNF219 (zinc finger protein 219)
- SLCO4A1 (solute carrier organic anion transporter family member 4A1)
- TMEM120B (transmembrane protein 120B)
- MAN2C1 (mannosidase alpha class 2C member 1)
- PDK1 (pyruvate dehydrogenase kinase 1)
- MRPL52 (mitochondrial ribosomal protein L52)
- ENTPD5 (ectonucleoside triphosphate diphosphohydrolase 5)
- MRNIP (MRN complex interacting protein)
- IRF6 (interferon regulatory factor 6)
- RNF2 (ring finger protein 2)
- ARC (activity regulated cytoskeleton associated protein)
- CYP26A1 (cytochrome P450 family 26 subfamily A member 1)
- AGPAT3 (1-acylglycerol-3-phosphate O-acyltransferase 3)
- EGLN3 (egl-9 family hypoxia inducible factor 3)
- RRP9 (ribosomal RNA processing 9, U3 small nucleolar RNA binding protein)
- NFKBIE (NFKB inhibitor epsilon)
- GMIP (GEM interacting protein)
- MAST3 (microtubule associated serine/threonine kinase 3)
- PRMT7 (protein arginine methyltransferase 7)
- ERN2 (endoplasmic reticulum to nucleus signaling 2)
- SAMD9 (sterile alpha motif domain containing 9)
- PER3 (period circadian regulator 3)
- IFNGR2 (interferon gamma receptor 2)
- AEN (apoptosis enhancing nuclease)
- MAK16 (MAK16 homolog)
- IKZF5 (IKAROS family zinc finger 5)
- CCDC9 (coiled-coil domain containing 9)
- AVPI1 (arginine vasopressin induced 1)
- MUL1 (mitochondrial E3 ubiquitin protein ligase 1)
- FAM131A (family with sequence similarity 131 member A)
- ASB9 (ankyrin repeat and SOCS box containing 9)
- ZNF668 (zinc finger protein 668)
- ELOVL4 (ELOVL fatty acid elongase 4)
- GLCE (glucuronic acid epimerase)
- TET3 (tet methylcytosine dioxygenase 3)
- S100A4 (S100 calcium binding protein A4)
- ZNF787 (zinc finger protein 787)
- URB2 (URB2 ribosome biogenesis homolog)
- C2CD2 (C2 calcium dependent domain containing 2)
- ITGA5 (integrin subunit alpha 5)
- CPTP (ceramide-1-phosphate transfer protein)
- GADD45G (growth arrest and DNA damage inducible gamma)
- PPAN (peter pan homolog)
- CLEC16A (C-type lectin domain containing 16A)
- GAMT (guanidinoacetate N-methyltransferase)
- PLEKHM2 (pleckstrin homology and RUN domain containing M2)
- RSPH14 (radial spoke head 14 homolog)
- RAB3A (RAB3A, member RAS oncogene family)
- BACE1 (beta-secretase 1)
- ROBO1 (roundabout guidance receptor 1)
- TIMM50 (translocase of inner mitochondrial membrane 50)
- SLC26A6 (solute carrier family 26 member 6)
- CEBPA (CCAAT enhancer binding protein alpha)
- UTP20 (UTP20 small subunit processome component)
- CARD8 (caspase recruitment domain family member 8)
- KCNMB4 (potassium calcium-activated channel subfamily M regulatory beta subunit 4)
- USP18 (ubiquitin specific peptidase 18)
- CHAC1 (ChaC glutathione specific gamma-glutamylcyclotransferase 1)
- PRKRIP1 (PRKR interacting protein 1)
- ASB7 (ankyrin repeat and SOCS box containing 7)
- ZNF180 (zinc finger protein 180)
- CLN6 (CLN6 transmembrane ER protein)
- EIF5 (eukaryotic translation initiation factor 5)
- KRI1 (KRI1 homolog)
- CAPN15 (calpain 15)
- BCORL1 (BCL6 corepressor like 1)
- GFOD1 (Gfo/Idh/MocA-like oxidoreductase domain containing 1)
- SAV1 (salvador family WW domain containing protein 1)
- CEP72 (centrosomal protein 72)
- RNF126P1 (ring finger protein 126 pseudogene 1)
- TEDC2 (tubulin epsilon and delta complex 2)
